Gene list: CRCGN016_MCF10A.TP53.M_24H:D20
Species: Homo sapiens
Database: Harmonizome dataset Carcinogenome Chemical Perturbation Carcinogenicity Signatures
Description: acronycine 33.54 um perturbation at 24 h in MCF10A.TP53.M (Carcinogenome)
Set type: small molecule perturbation
Association: gene-small molecule perturbation associations by differential expression of gene following small molecule perturbation
Measurement: gene expression by L1000 assay

Increased expression (412):
POLD4, PTGS2, MSRA, TP53BP2, TICAM1, PKIG, CHIC2, SQOR, RGS2, ST6GALNAC2, WIF1, SOX4, DNAJB2, LRP10, GLRX, TNIP1, IL1B, DUSP4, CDPF1, TIMP2, SYNGAP1, SERPINB8, KCNK1, PCK2, INPP4B,
BCL10, VAT1, CLDN7, MINDY1, IL4R, CLDN4, NIT1, TMBIM1, IL1A, STAP2, TSG101, PRSS8, MVP, TMEM40, OSBPL2, MLLT11, VGLL4, CORO1A, GRAMD2B, HMGA2, WIPI1, CCNG2, LYRM1, LSR, PLPP2,
BNIP3L, QSOX1, GABARAPL2, COMP, GPR137B, SKIC2, ZFP36, SSH3, STX5, PLK3, NECAP2, HSPB1, ITPKC, CTSV, SPATA2L, MBOAT2, USP6NL, CCDC92, RHOG, ZC3H12A, IKBKE, CSNK1E, WDR26, WDR44, GCC2,
PGAP6, ATOSB, CHAC1, LRRC8E, DAPP1, ARHGEF5, IRF9, MFGE8, RELB, SLC2A10, MYH9, PLAUR, CALCOCO1, NDEL1, DHRS1, KRT23, STXBP2, DUSP14, TNFAIP1, IP6K2, STX4, GABARAP, EDEM1, FKBP14, PTPN1,
SPINT1, WDTC1, ACBD3, SDC4, GTPBP2, GDI1, FRYL, CRCT1, CSRNP2, MAPK3, PLAU, DYNC1I2, CMTM6, TMEM132A, TMEM59, CDKN1C, CXCL8, STK17A, VILL, MMP24OS, MED15, KIF13B, SPSB3, UBE2H, SLC6A14,
G0S2, TMEM134, RALA, FEM1C, IRF6, DLGAP4, SPSB1, ARMCX3, MUC13, CANT1, IER3, RGS20, TINF2, WNT7A, MYO6, ERBB3, ATP7B, CAP1, KLHL9, GDPD3, BSDC1, LAMC2, AMOTL2, ATP9A, EDN1,
SH3BGRL3, OCLN, MAGED2, CDH15, TMCC2, PLCD1, LIN37, LAMB3, STX7, CCS, STX12, UPP1, ALAS1, ARMCX6, FOSL1, OXSR1, MMP15, CHPF2, IL32, EPHA2, CLUL1, VPS9D1, TMEM184B, ITPRID2, AAMDC,
STYXL1, ARHGEF2, UBE2V1, HMOX1, CRELD1, MPST, IER2, TMEM265, ETHE1, RNF170, GMIP, ACAA1, SERPINB7, ZNF358, ITPKB, YPEL5, EHD1, IL36G, OPTN, MBD5, KBTBD2, FHL2, PCGF3, TCIRG1, CAMK2N1,
PPCS, VEGFC, ISG20, ADAP1, PJA1, STX8, MTMR11, MICU1, PLEKHB1, TDRD7, PGPEP1, PPARD, FGD6, PRSS3, YIPF4, PYCARD, CAMTA2, EPS8L2, POF1B, MAFF, CORO1B, DBN1, WBP2, FOXO4, TRIM31,
KLK10, RAP1GAP, KDM6B, PMAIP1, LGALS4, AKTIP, PRSS22, FBN2, PLPP6, ALS2CL, HECTD3, ITFG1, PRRG1, COPB1, CDA, CTSB, STAU1, NEK7, TWF2, SLC2A1, INPPL1, LMO2, UQCR11, BAG6, UPK1B,
DECR1, KDM5C, RSF1, MAGED1, LLGL2, ACTN4, MYL6, NRBF2, SLC37A1, KRT16, LCN2, RND1, HMGCL, HLA-A, MINPP1, NFKBIA, AK5, TJP3, KIF3B, LIF, FUT3, INAVA, CALB1, SLC35D2, ABCA7,
COL17A1, MNMIP1, NBEAL2, SAMD9, CFLAR, GPR153, RIOK3, PPP4C, ANXA9, DHX32, RNF2, RALGDS, IST1, MISP, STUM, B4GALT4, SLC67A1, GABRB1, HAGH, ZRSR2, VPS37B, ELF3, ZNF365, DOCK6, ARPC2,
PLEKHS1, SCAND1, INHBA, CACFD1, DGKA, CLTB, ZNF281, GNL1, STC1, CHMP5, GCNT1, GASK1B, ECM1, LYPLA2, RNF103, CLIC4, ARFGAP1, SPTLC2, GMPPA, FAM114A1, EPS8L1, TRADD, ITGAV, TRIB1, SERPINB1,
CCDC90B, PDZK1IP1, SBNO2, MMP14, AMPD3, ISG15, GARRE1, SDCBP, PDGFA, COXFA4, RAB4B, BET1L, CHMP7, COQ10B, TUFT1, EGR1, S100A12, JUP, BBC3, PRKCZ, PTHLH, MSX2, CNKSR1, LDLRAD4, MYO1D,
CLCF1, FADD, ANKZF1, IL22RA1, ZNF821, IRF7, ARPP21, HDLBP, ACADVL, APOBEC3F, YIPF3, TM2D1, CSDC2, FAM8A1, DYNLT3, SUSD6, PPP2R5B, CCL20, IGHMBP2, CLNS1A, CXCL6, PCDH1, MICAL1, OPRPN, CCND3,
CAPN3, PAOX, PLEKHA6, ELF4, RABGGTA, GPC1, NPC1, BIK, PDLIM1, PIGU, ZDHHC13, ROPN1B, PMP22, RBMS2, PTPN21, RAB9A, ZNF688, EFHD1, BCL2L13, BCAS4, CD55, CHMP4B, CNIH4, F2RL1, PSPN,
RHBDF1, RGL2, ELAVL3, COX7A2L, FOLR3, WBP1L, VPS4B, LIMK2, MEF2D, TMUB2, SOX10, HBEGF

Decreased expression (466):
MSMO1, HMGCS1, CD320, CCNB2, PCNA, TSC22D3, SH3D19, PSRC1, CCDC86, INSIG1, PARP1, SLC5A6, MCM3, TOP2A, BIRC5, PSMG1, STMN1, HSPA1A, KIF20A, EZH2, CDC45, MCM10, OIP5, NUSAP1, UBR7,
CDC6, CDK4, NUP133, NCAPD3, NEIL3, TSEN2, MYBL2, CCNA2, POLE2, CDC25B, SCARB1, KIF14, KIF4A, ZSCAN5A, MCM6, NSDHL, HMGCR, UBE2C, DNMT1, NCAPH, NUP155, CDK1, ERCC6L, FAM216A, YME1L1,
WDR3, TRIP13, POLR1G, NCAPD2, SUV39H1, ECH1, CYP51A1, TMEM97, PARPBP, LBR, DKC1, DERA, UNG, IDI1, USP1, UTP20, SPC25, KIF15, ANKRD10, TIMELESS, SOAT2, CDC7, CYCS, CENPA, SCML2,
NOLC1, RFC2, CDCA3, ALDOC, CLN6, PLK1, CISD1, CCNF, PARP2, TIPIN, GINS2, NASP, SMC4, ABCE1, DBF4, FEN1, FOXM1, GALNT14, FANCI, POLD1, AUNIP, KIF18B, ASCC3, UQCR10, SESN1,
COQ3, AURKA, DEPDC1, CENPN, PRPF4, NUP205, PRPF31, EXO1, DUT, TMPO, NUP85, ACLY, ASF1B, FABP5, FANCC, NAT10, ISOC2, CIAPIN1, SAE1, SKA1, MCM7, SLC1A3, PRCP, TTK, RACGAP1,
RFC4, NCAPG2, PRC1, KIF23, NDC80, SPDL1, ITGB3BP, PGRMC1, PSIP1, LRIG1, BRCA1, PDSS1, SQLE, URB2, ABCA3, EBNA1BP2, FKBP5, BRIX1, POLA1, ISOC1, EXOSC5, GINS3, FDFT1, KIF18A, PCOLCE2,
NEK2, HADH, ASPM, NOP16, ACOD1, PUS7, SPAG5, MPHOSPH9, MCM5, IRAK1, DLAT, HLTF, ANGPT1, MRTO4, GRWD1, ANAPC1, CENPE, FBXO5, PFAS, UTP18, AURKB, IPO4, TSPAN3, UXT, MCMBP,
MRPS2, APIP, HSPA14, PHGDH, MRPL3, CHEK1, DNA2, PIMREG, UNC119B, CDCA8, NUP62, RIOX1, CCT5, SNRNP40, ARHGAP11A, DHX29, PBK, TIMM9, DNTTIP2, TATDN2, HMGB2, HSPD1, DLGAP5, CHORDC1, NAA15,
DHCR7, TUBA3E, RBL1, TK1, EIF2B1, REV3L, MYO19, INTS14, PRMT1, OAT, RAD51C, HOXA5, KDM5D, ENTR1, GMNN, DTL, PGAM4, CDC25C, ZBTB24, WDR12, CHRNA5, B4GAT1, CBR1, MEPCE, HEATR3,
NPR2, TAF5, COQ2, TMX2, TFAM, KIF11, ACACA, DNM1, PRDX4, SNRPA1, BLM, OXA1L, GPD1L, SLC22A3, APOO, SUPT16H, TRIM28, PMS1, EXOSC9, COX16, WDR77, TARP, NR1H2, CENPU, MRPL34,
CSTF2, SRSF2, DHX57, GALNT11, FADS2, DDX39A, CDC25A, TYW1, COA7, SLC18A2, DHRS7, MAD2L1, MIS18A, RGPD2, DDX3Y, RPP40, DHCR24, SNRPA, MTPAP, RAD51, DSN1, XRCC6, TROAP, AK8, SARS2,
ANP32A, CDC20, ASTN2, THAP11, KPTN, NT5DC2, CHAF1B, RPP25, CEP55, RUSC1, SNRPF, ALG3, MPHOSPH10, TOE1, TWNK, WBP11, FBL, CCNB1, NOL8, CTNNAL1, POLR3K, DDX1, GLB1L2, SCD, KLK2,
RFC3, TMEM39B, UCHL5, SDHD, MSTO1, DSCC1, CKS1B, CHAF1A, TSEN34, HNRNPM, PRPF19, DYRK3, UBIAD1, YKT6, DARS2, PUS1, ALG9, LAP3, TOMM40, NUP93, DCK, CDKN3, COIL, UBE2S, RIOX2,
PIK3R4, STAC, NUP37, CCDC15, CTCF, SCML1, TCERG1, BZW2, MRPL12, LAS1L, GEMIN4, TIMM50, LSM12, HNRNPR, PAXIP1, CTPS1, G3BP1, TTC27, BUB1B, MKI67, RABEPK, RASA4B, GNPDA1, SFTPD, NUP160,
PCMT1, CENPS-CORT, COLGALT1, TBP, HAUS7, CHODL, WDR70, ZNF274, POLR1A, RRM1, PRPS1L1, MCM4, PCCB, COL4A2, PAICS, SHQ1, FOXRED2, LMNB1, IPO5, CENPI, SLC35F2, PDHA1, TUBGCP3, SSRP1, BORA,
RRS1, KIAA0586, ZWILCH, SLC25A13, COASY, TUBGCP5, IPO9, GRSF1, POLR3B, RBM14-RBM4, HJURP, RFC5, SEPHS1, ZDHHC6, CENPM, POLE3, TUBGCP4, TPX2, DDX10, CLCC1, ATF5, ATP5F1B, TCTN3, ZWINT, ACSL1,
PPT1, POLA2, PIK3R3, NETO2, ZBTB35, ICE2, PLK4, PPP2R3C, CDCA4, DPH2, LSM4, MPC2, SRFBP1, YEATS4, MTA2, RPS4Y1, SORD, ABCC4, FAM184A, ZNF473, TOPBP1, CRY1, MIS18BP1, FXN, EIF4A3,
NSMAF, EXOSC2, DROSHA, EXOSC8, ANOS1, USP13, RSU1, ZNF551, MSH2, QTRT2, TRA2B, FASTKD3, PRMT3, CCP110, GMPS, DTYMK, DDX19A, SYPL1, PGC, TIMM8A, KIF20B, SDHAF3, SRSF1, NDC1, CCDC102B,
POLE, MRPS34, RAD54L, INTS7, CEP85, PSMD5, CDK5RAP2, ANP32E, DDX46, NUDT9, NDUFA8, HMGN2, SRPRB, PA2G4, RNFT2, HSD17B10
